Organism: Homo sapiens
Source: Enrichr library FANTOM6 lncRNA KD DEGs
Set type: genes differentially expressed after knockdown, knockout, mutation or overexpression of the named gene
Resource: https://fantom.gsc.riken.jp/6/

Up-regulated or higher (277):
ZDHHC1 VWA1 ASIC1 MST1 TMEM164 B3GNT5 COPB2-DT CDA SHF RIDA PRR7 TMEM254 NICOL1 DAGLA NR4A2 CRYL1 NAA80 RAB15 LXN FZD3 RECQL5 AQP11 DLX2 MPP2 VWA5A
IL21R RASSF4 SLC46A1 KDM8 CFAP263 SEMA3B RNFT1 TTC12 SPAAR LRRC56 ADA F10 HBEGF AP1S3 ORAI3 LINC01732 ANKRA2 RAB36 SLC29A3 VSIR MRPL10 MAST3 PDRG1 RILP FGD4
AK8 HVCN1 C17orf58 LINC01391 COXFA4L2 SCNN1D ZNF667 TNFRSF10D THEMIS2 MLF1 EPHB6 THNSL2 SMIM10L2B ZDHHC12-DT C16orf46 OAZ2 LRRC46 SPATA20 SH3BP1 DYNC2LI1 PDP2 SMIM1 RNF32 HSPA4L TFDP2
MANCR P2RX6 PKD1L2 CD40 MIR3189 RPL13AP20 NHERF1 SEMA4G FAHD2B KRT34 UBLCP1 UNC119 TMEM161A BTG2 N4BP2L1 NUDT7 GDF15 LRATD1 SNRK RPS2P32 ULBP3 MPZ DHX40 IL27RA GMFG
EPS8L2 PNPO FAM234B MATCAP2 BCAM METTL25B TMEM41A ABCC6P1 EFNB1 NME5 HRCT1 C1orf115 MIR4664 SCRN2 ALKBH4 ZNF584 MKNK2 CHAC1 HDDC3 SLC41A1 OSBPL7 ZNF433 LINC02104 ZMAT3 NKAP
KRT18 DGCR6 TMEM17 GLRB MINCR BMS1P4-AGAP5 PPL KLHDC8B RPL9P7 TCF21 ALDH5A1 SWSAP1 DENND6B DKK1 PTPRH CTSF TNS2 BLTP3A RAET1G LINC01679 LASTR MAP4K3-DT OLMALINC NFKBIE PSTPIP2
AS3MT TMEM68 TCN2 PRRT3 RNF122 LY6S-AS1 PIH1D2 IDNK UCP2 KLHDC9 ALDOC CDK20 FLVCR2 CLSTN3 SCOC-AS1 HSD17B4 ULBP2 ZNF415 THUMPD1 DDIT4 PIGQ ABHD15 NR1H3 SMG8 RNVU1-22
SLC16A14 RAC2 PLD1 FAM86EP NTPCR NUDT14 SPEF2 SYNPO BAIAP2 INO80C APOBEC3G SLC12A7 HYAL3 GOLGA8B LRRC73 C10orf67-AS1 SSR4P1 MTUS1 PLAGL2 TP53INP2 MAPRE3 LINC03011 ATP2B1-AS1 TUFT1 CEBPZOS
ZNF419 PDIK1L ASRGL1 PEX1 SACK1H PLPPR4 TNS2-AS1 DRC10 ZNF839 ACSF2 MAP1LC3A NAT14 REEP2 GSTM4 MKS1 RAB11FIP1 LIPG ACSS2 RPS6KA1 ACOX2 KRTAP2-3 GYG2 LIPA SPATC1L FBXO6
ATP6V1G2 STRIP2 EEF1A2 HSD17B7 GSTZ1 PGM1 ZNF442 CCDC74B ASPHD2 CPLANE2 WNK4 LINC02210 SBNO1-AS1 PLEKHG1 JAK3 FAM171B KCNAB2 TM6SF2 ZKSCAN2 POMC CCDC32 NLRP1 SELENBP1 GGACT NPTXR
PGPEP1 ANKEF1 CFAP300 EPB41L1 ZNF563 CKB TKFC SLC29A4 PDGFRL ZNF862 DLL3 CCDC69 ISCU TEX29 BIN1 AZIN2 LTA4H ZSCAN18 INPP5J DNAAF19 COQ7 RRAD FAM187A COQ10A DNAJC28
ASCC1 STARD10

Down-regulated or lower (484):
ABCC4, ACADSB, ACYP2, ADD3, ADK, AFMID, AHCTF1, AHDC1, AJUBA, AK2, AKR1C1, ALCAM, ALG14, ALPK2, ALYREF, ANK2, ANKRD17, ANKS1A, ANTXR1, AP3S2, APLF, ARFGAP2, ARHGAP22, ARHGAP24, ARHGAP26,
ARHGAP28, ARHGDIA, ARID1B, ARL15, ASAP2, ATG7, ATP10A, ATP11C, ATP2B4, ATXN1, AUTS2, AVEN, BBS1, BBS7, BBX, BCAR3, BMAL2, BMI1, BORCS8, BTBD10, BTRC, C10orf88, C11orf68, C1GALT1, C2CD2,
CACNA1A, CASP12, CBLB, CCDC14, CCDC61, CCDC91, CD58, CDC42BPA, CDC42BPB, CDCA3, CDCA7L, CDCP1, CDH13, CDHR3, CDKN2B-AS1, CELF2, CEP126, CEP164, CEP350, CHST3, CKS1B, CMAHP, CMIP, CMSS1, CMTM7,
CNIH3, CNNM1, COBLL1, COL13A1, COPZ1, CORO2B, COX20, CPNE8, CPPED1, CPXM1, CTDSPL, DCAF10, DCUN1D4, DENND1A, DENND3, DEPDC5, DHX15, DIAPH1, DIAPH2, DIP2A, DLEU2, DMWD, DNAAF9, DOCK10, DOCK2,
DOCK4, DOCK5, DOCK7, DOK6, DPF3, DPH5-DT, DPY19L1, DRC8, DYM, DYNC1I2, DYNC1LI2, EEF1E1, EFL1, EIF5B, EIPR1, EMSY, EP400P1, EPS8, EPS8L1, ETV4, EXOC6B, FAM107B, FAM120B, FAM168A, FAM89B,
FAR2, FARP1, FBXO36, FENDRR, FGF5, FIG4, FIGN, FIP1L1, FLNB, FLVCR1, FMN1, FOSL2, FOXN3, FOXP2, FRAS1, FSIP2-AS2, FTO, FYN, GAB1, GAB2, GALNT11, GALNT5, GATB, GBE1, GBP1,
GFM1, GLIPR1, GLYATL2, GNAI2, GNAS-AS1, GPC6, GPER1, GPHN, GPHRA, GPHRB, GPR157, GPR161, GRIA1, GRIPAP1, GRK6, GUCY1A2, GULP1, GUSBP9, HAGHL, HAS2, HEATR1, HECTD2, HECW1, HECW2, HEXB,
HMCN1, HPSE2, HS3ST3A1, HSD17B12, HSD3B7, HSPB1, IFT88, ILK, ITFG1, ITGB3, ITPR2, JADE1, JADE2, KALRN, KANSL1, KCNE4, KCNK2, KCNMA1, KCNQ5, KCTD12, KDM4B, KIF18A, KIF26B, KIRREL1, KIRREL3,
KLF12, KRR1, LCLAT1, LCMT1, LDB2, LDLRAD3, LHFPL6, LINC00578, LOC100507053, LOC105372522, LOC401312, LOXL1, LPP, LRCH1, LRP1B, LRRC15, LRRK1, LTBP1, MAGI1, MAGI2, MAML3, MAN2A1, MAPK1, MARK2, MBD5,
MCC, MCCC1, MCUB, MEF2A, MEF2B, MEMO1, MEOX2, METTL15, METTL21A, MEX3A, MFSD1, MGAT5, MICAL2, MIPEP, MIR100HG, MIR138-1, MIR301B, MIR99AHG, MLLT11, MRPS25, MSI2, MSRA, MTCL3, MTDH, MXD3,
MYADM, MYCBP2, NARS2, NAV3, NBEAL1, NCOA1, NCOR1, NEGR1, NEK6, NFIA, NFYC, NHSL1, NLGN1, NLRC5, NPAS2, NPHP3, NPIPB5, NR2C2, NSD3, NSRP1, NT5E, NTM, NUP35, OAS3, ODAD2,
OGT, OIP5-AS1, OPCML, OPHN1, OPN3, OSBPL6, OSGIN2, PABIR3, PAK4, PARD3B, PARP2, PBX1, PCBP1-AS1, PCNX1, PCNX4, PDCD2L, PDF, PDGFRB, PDIA5, PDK3, PDLIM5, PDZRN3, PFKP, PGS1, PHF8,
PI4K2A, PICALM, PIF1, PIGK, PILRB, PKIA, PKP4, PLAG1, PLEKHJ1, PLPP1, PLXNA3, PMF1, PODN, POLI, POLR1A, PPFIBP1, PPIP5K2, PPP1R12B, PPP2R5C, PRAF2, PRIM2, PRKRA, PRORP, PRPS1, PRRT2,
PRSS3, QSER1, QTGAL, R3HDM2, RAB22A, RAP2C-AS1, RAPGEF6, RBPMS, RECQL, REV3L, RHOBTB1, RIF1, RIGI, RIN3, RIPOR3, RMND1, RNF13, RNLS, ROBO1, ROBO2, RPGR, RPS6KA5, RSU1, RTL3, RTN3,
RTN4, RUSC1, S1PR3, SAMD12, SAMD4A, SBF2, SCARB1, SCMH1, SCN8A, SCN9A, SDCCAG8, SEC23A, SECISBP2, SEMA3C, SERTAD2, SETBP1, SETX, SH3D19, SH3RF2, SH3RF3, SINHCAF, SIPA1L3, SKAP2, SKIC8, SLC19A1,
SLC24A3, SLC25A40, SLC25A43, SLC38A6, SLC39A11, SLC6A9, SLC7A5P1, SLC8A1, SLC9A7, SLCO3A1, SLCO4A1, SLFN5, SLIT3, SLX4IP, SMARCAL1, SMG1P1, SMG1P3, SNORD42B, SNRPA1, SNX24, SPATS2L, SPECC1L, SPECC1L-ADORA2A, SPRY4-AS1, SRGAP1,
SSB, SSBP2, ST6GALNAC3, STAG3L5P, STAG3L5P-PVRIG2P-PILRB, STAT1, STK4, STXBP5-AS1, SUGCT, SUGP1, SUGT1, SVEP1, SVIL-AS1, SYPL2, SYT14, TACC3, TACR1, TANGO6, TBCK, TBL1X, TCTN1, TENM3, TENT4A, THAP9-AS1, TMEM117,
TMEM237, TMEM47, TMEM63A, TOM1L2, TOX2, TRAF5, TRERF1, TRHDE, TRIM14, TRIM47, TRPA1, TRPC6, TRPM4, TRRAP, TSSC2, TTC17, TTI1, TTTY14, TUBA1A, TUBA1C, TUBB2A, TYMP, TYRO3, UAP1L1, UBE2C,
UBE2E2, UBE2S, UBQLN1, UBR4, UBR7, UBTD2, USF3, USO1, USP25, UST, UTRN, VCAN, VDR, VEPH1, WDFY2, WDFY3, WDR44, WDR59, WFS1, WIPF1, WLS, XRCC4, YTHDC2, YY1, ZC4H2,
ZCCHC7, ZDHHC14, ZEB1, ZFPM2, ZHX1, ZHX1-C8orf76, ZNF623, ZNF827, ZYG11B

Set: AC005592.2-ASO_G0231185_03-DEGs
